Organism: Homo sapiens
Source: CM4AI KOLF21J CRISPRi Gene Perturbation Atlas, Harmonizome

Up-regulated genes (234):
A1CF, ABCE1, ACKR2, ACKR3, ADAM29, ADH1A, ADIPOQ, AFAP1L2, ALDH8A1, AMN, AMY2B, ANKRD62, ANO3, ANXA1, ARHGAP31, ARMCX5-GPRASP2, ARSH, ATP1A4, ATP6V0D2, BCCIP, BTN1A1, C12orf71, C1GALT1C1L, C1orf105, C2orf78,
C7orf78, CALML6, CALY, CAMK2G, CARNS1, CATSPERT, CCDC9B, CCN3, CD14, CD53, CDH17, CEACAM20, CEP72, CFAP157, CFAP184, CGB7, CHL1, CHRNA1, CHST5, CLCA2, CLINT1, COL11A2, COLEC10, CPA2, CRYBB3,
CTAG2, CTAGE4, CTRB1, CXCL16, CXCR6, DAO, DHDH, DLGAP4, DNAAF1, DNAJC3, DYNAP, EEF1G, EIF3CL, EMP1, EMX2, EOMES, ERP27, EVPL, FADD, FADS6, FAM151A, FAM167B, FAM216B, FFAR1, FIBIN,
FIMP1, FMO2, FSD1L, GAGE1, GALK1, GALNT15, GDF6, GHR, GJA4, GJB5, GLOD5, GNA15, GNAI1, GREM1, GYPE, H2AC19, H2AP, H3C13, HCRT, HEATR9, HELB, HES4, HHEX, HMGCLL1, HPGDS,
IKBKG, IL11RA, IL12A, IL18R1, IL1A, ISCA2, ITGB3, ITK, ITPKA, KCNA7, KCTD18, KRT15, LEKR1, LENEP, LILRB3, LOXL2, LRRC56, LSM14A, LY6H, MAGEB2, MAGEC3, MAP3K7CL, MC4R, MEP1B, MFSD11,
MOV10, MPO, MS4A2, MST1R, MTA2, MUC16, MUC20, MYADML2, NAT2, NDRG1, NLRX1, NOX1, NTRK1, OLAH, OLFML1, OR2H2, OR51L1, OXGR1, P2RY6, PAG1, PAX7, PCDH12, PCDH8, PDZD9, PJVK,
PKN1, PLEK2, PNMA5, POU2AF1, PPP1R3C, PPP2R5D, PRH2, PRKRIP1, PROZ, PRR22, PRR5L, PRSS53, PSCA, PTGER2, PTOV1, PXDC1, RAB40A, RANBP10, RASA4, RASSF10, RECQL4, REEP4, RHAG, RNASE11, RPEL1,
SAMD11, SCNN1G, SERPINA11, SHISA3, SHOX, SIRT7, SLC10A4, SLC23A2, SLC25A31, SLC25A34, SLC26A7, SLC36A2, SLC9A3, SMARCA2, SMIM22, SP6, SPEM2, SPMAP2, SRGAP1, SSX2IP, ST18, STAB1, STAP1, STX12, SYT11,
TBC1D23, TBC1D3I, TBL2, TBX3, TBX6, TDRD9, TEX101, TEX19, TEX55, THEM6, TMEM106B, TMPRSS11A, TMPRSS7, TNFRSF10A, TNFRSF14, TNS4, TRIM63, TRUB2, TSPAN8, TUBA3D, UBE2J1, UBR3, USP26, VN1R1, VPREB3,
VWC2L, VXN, WDR37, WT1, WWP2, YDJC, ZAP70, ZFP42, ZNF99

Silenced gene: METTL7A
